Gene list: nitrendipine-6464
Species: Homo sapiens
Database: Harmonizome dataset CMAP Signatures of Differentially Expressed Genes for Small Molecules
Set type: small molecule perturbation
Association: gene-small molecule associations by differential expression of gene following small molecule perturbation
Measurement: gene expression by microarray

Increased expression (97):
- ACADS (acyl-CoA dehydrogenase short chain)
- ACTN2 (actinin alpha 2)
- ADAM22 (ADAM metallopeptidase domain 22)
- ANGPTL2 (angiopoietin like 2)
- ANXA2P3 (annexin A2 pseudogene 3)
- APOBEC3A (apolipoprotein B mRNA editing enzyme catalytic subunit 3A)
- ATP6V0A2 (ATPase H+ transporting V0 subunit a2)
- CACNA2D1 (calcium voltage-gated channel auxiliary subunit alpha2delta 1)
- CAPN2 (calpain 2)
- CD84 (CD84 molecule)
- CLCA2 (chloride channel accessory 2)
- CLSTN2 (calsyntenin 2)
- COL11A1 (collagen type XI alpha 1 chain)
- COL1A1 (collagen type I alpha 1 chain)
- COX6A2 (cytochrome c oxidase subunit 6A2)
- CST2 (cystatin SA)
- CTRB2 (chymotrypsinogen B2)
- CYP4B1 (cytochrome P450 family 4 subfamily B member 1)
- CYP7B1 (cytochrome P450 family 7 subfamily B member 1)
- DCAF4 (DDB1 and CUL4 associated factor 4)
- DHX35 (DEAH-box helicase 35)
- DMD (dystrophin)
- DOCK6 (dedicator of cytokinesis 6)
- EGFR (epidermal growth factor receptor)
- EGR3 (early growth response 3)
- FN1 (fibronectin 1)
- FNTB (farnesyltransferase, CAAX box, subunit beta)
- GNPTAB (N-acetylglucosamine-1-phosphate transferase subunits alpha and beta)
- GRIP2 (glutamate receptor interacting protein 2)
- HCG4 (HLA complex group 4)
- HCRTR2 (hypocretin receptor 2)
- HGD (homogentisate 1,2-dioxygenase)
- HIPK3 (homeodomain interacting protein kinase 3)
- HLA-J (major histocompatibility complex, class I, J (pseudogene))
- HTR3A (5-hydroxytryptamine receptor 3A)
- HYAL4 (hyaluronidase 4)
- ING1 (inhibitor of growth family member 1)
- INHBE (inhibin subunit beta E)
- KCNMA1 (potassium calcium-activated channel subfamily M alpha 1)
- KIAA0040 (KIAA0040)
- KRT83 (keratin 83)
- KRTAP5-9 (keratin associated protein 5-9)
- LEP (leptin)
- LGALS4 (galectin 4)
- LTBP4 (latent transforming growth factor beta binding protein 4)
- MAPK8IP1 (mitogen-activated protein kinase 8 interacting protein 1)
- MIA2 (MIA SH3 domain ER export factor 2)
- MTCP1 (mature T cell proliferation 1)
- MTSS2 (MTSS I-BAR domain containing 2)
- MUC4 (mucin 4, cell surface associated)
- MYCN (MYCN proto-oncogene, bHLH transcription factor)
- MYL4 (myosin light chain 4)
- NIPAL3 (NIPA like domain containing 3)
- NT5M (5',3'-nucleotidase, mitochondrial)
- PAWR (pro-apoptotic WT1 regulator)
- PAX4 (paired box 4)
- PLA2G2A (phospholipase A2 group IIA)
- PPARA (peroxisome proliferator activated receptor alpha)
- PPARD (peroxisome proliferator activated receptor delta)
- PPP1R37 (protein phosphatase 1 regulatory subunit 37)
- PRSS12 (serine protease 12)
- PSD4 (pleckstrin and Sec7 domain containing 4)
- PTPRCAP (protein tyrosine phosphatase receptor type C associated protein)
- PYHIN1 (pyrin and HIN domain family member 1)
- RECQL5 (RecQ like helicase 5)
- RHBDD3 (rhomboid domain containing 3)
- RNF6 (ring finger protein 6)
- ROR2 (ROR family WNT receptor 2)
- S100A8 (S100 calcium binding protein A8)
- SCN10A (sodium voltage-gated channel alpha subunit 10)
- SEC24D (SEC24 homolog D, COPII component)
- SERHL2 (serine hydrolase like 2)
- SIRT5 (sirtuin 5)
- SLC24A1 (solute carrier family 24 member 1)
- SLC2A3 (solute carrier family 2 member 3)
- SLCO1B1 (solute carrier organic anion transporter family member 1B1)
- SLFN12 (schlafen family member 12)
- SMR3A (submaxillary gland androgen regulated protein 3A)
- SPAG8 (sperm associated antigen 8)
- SPN (sialophorin)
- SSX7 (SSX family member 7)
- STARD3 (StAR related lipid transfer domain containing 3)
- STAT2 (signal transducer and activator of transcription 2)
- STUM (stum, mechanosensory transduction mediator homolog)
- TENM4 (teneurin transmembrane protein 4)
- TFR2 (transferrin receptor 2)
- TG (thyroglobulin)
- TGFB2 (transforming growth factor beta 2)
- TGM2 (transglutaminase 2)
- TTC22 (tetratricopeptide repeat domain 22)
- TUBA3C (tubulin alpha 3c)
- UPK1A (uroplakin 1A)
- UTS2 (urotensin 2)
- XPNPEP2 (X-prolyl aminopeptidase 2)
- ZFP36L2 (ZFP36 like 2 zinc finger CCCH-type)
- ZG16 (zymogen granule protein 16)
- ZNF473 (zinc finger protein 473)

Decreased expression (99):
- A4GALT (alpha 1,4-galactosyltransferase (P1PK blood group))
- ABHD18 (abhydrolase domain containing 18)
- ABI3BP (ABI family member 3 binding protein)
- ALKBH4 (alkB homolog 4, lysine demethylase)
- ANKEF1 (ankyrin repeat and EF-hand domain containing 1)
- ARID3B (AT-rich interaction domain 3B)
- BAG4 (BAG cochaperone 4)
- BBS7 (Bardet-Biedl syndrome 7)
- BCL9 (BCL9 transcription coactivator)
- BEX4 (brain expressed X-linked 4)
- BPGM (bisphosphoglycerate mutase)
- CASD1 (CAS1 domain sialic acid O acetyltransferase 1)
- CCDC88C (coiled-coil and HOOK domain protein 88C)
- CEP85 (centrosomal protein 85)
- CHST11 (carbohydrate sulfotransferase 11)
- CXXC4 (CXXC finger protein 4)
- CYP1A1 (cytochrome P450 family 1 subfamily A member 1)
- DCAF13 (DDB1 and CUL4 associated factor 13)
- DCLRE1A (DNA cross-link repair 1A)
- ERN2 (endoplasmic reticulum to nucleus signaling 2)
- EXD3 (exonuclease 3'-5' domain containing 3)
- FAM204A (family with sequence similarity 204 member A)
- GALK1 (galactokinase 1)
- GCNT1 (glucosaminyl (N-acetyl) transferase 1)
- GMEB1 (glucocorticoid modulatory element binding protein 1)
- GPR87 (G protein-coupled receptor 87)
- GPRASP3 (G protein-coupled receptor associated sorting protein family member 3)
- GSTA4 (glutathione S-transferase alpha 4)
- GTF2A1 (general transcription factor IIA subunit 1)
- GTF3C5 (general transcription factor IIIC subunit 5)
- H1-3 (H1.3 linker histone, cluster member)
- H2AC13 (H2A clustered histone 13)
- HERC6 (HECT and RLD domain containing E3 ubiquitin protein ligase family member 6)
- HOXC11 (homeobox C11)
- HP1BP3 (heterochromatin protein 1 binding protein 3)
- IRF2BP1 (interferon regulatory factor 2 binding protein 1)
- ITGA5 (integrin subunit alpha 5)
- KRT13 (keratin 13)
- LMO2 (LIM domain only 2)
- LOC642236
- LYRM9 (LYR motif containing 9)
- MACF1 (microtubule actin crosslinking factor 1)
- MAFB (MAF bZIP transcription factor B)
- MAGEF1 (MAGE family member F1)
- MGC12488
- MITF (melanocyte inducing transcription factor)
- MRPS18C (mitochondrial ribosomal protein S18C)
- MTERF1 (mitochondrial transcription termination factor 1)
- N4BP3 (NEDD4 binding protein 3)
- NDE1 (nudE neurodevelopment protein 1)
- NECAP2 (NECAP endocytosis associated 2)
- NPIPB15 (nuclear pore complex interacting protein family member B15)
- NUDT18 (nudix hydrolase 18)
- NUP62CL (nucleoporin 62 C-terminal like)
- OSGEPL1 (O-sialoglycoprotein endopeptidase like 1)
- PAIP2B (poly(A) binding protein interacting protein 2B)
- PGGT1B (protein geranylgeranyltransferase type I subunit beta)
- PITX2 (paired like homeodomain 2)
- PLD2 (phospholipase D2)
- PMCHL1 (pro-melanin concentrating hormone like 1 (pseudogene))
- PRELID3A (PRELI domain containing 3A)
- PRRG4 (proline rich and Gla domain 4)
- PRSS16 (serine protease 16)
- PRSS22 (serine protease 22)
- RAB11FIP5 (RAB11 family interacting protein 5)
- RAB8B (RAB8B, member RAS oncogene family)
- RHPN1-AS1 (RHPN1 antisense RNA 1)
- RIC8B (RIC8 guanine nucleotide exchange factor B)
- RNF170 (ring finger protein 170)
- RPGR (retinitis pigmentosa GTPase regulator)
- RPGRIP1L (RPGRIP1 like)
- RPL23AP32 (ribosomal protein L23a pseudogene 32)
- SIGLEC15 (sialic acid binding Ig like lectin 15)
- SKA1 (spindle and kinetochore associated complex subunit 1)
- SLC12A8 (solute carrier family 12 member 8)
- STAG3 (STAG3 cohesin complex component)
- STK16 (serine/threonine kinase 16)
- SYBU (syntabulin)
- SYCP2 (synaptonemal complex protein 2)
- TBX19 (T-box transcription factor 19)
- TCHH (trichohyalin)
- TICAM1 (TIR domain containing adaptor molecule 1)
- TIMM50 (translocase of inner mitochondrial membrane 50)
- TMEM183A (transmembrane protein 183A)
- TRABD (TraB domain containing)
- TRMT9B (tRNA methyltransferase 9B (putative))
- TTC33 (tetratricopeptide repeat domain 33)
- VASH1 (vasohibin 1)
- VCPIP1 (valosin containing protein interacting protein 1)
- VIM (vimentin)
- WDR25 (WD repeat domain 25)
- WDR76 (WD repeat domain 76)
- WDR91 (WD repeat domain 91)
- ZBTB39 (zinc finger and BTB domain containing 39)
- ZMAT5 (zinc finger matrin-type 5)
- ZNF212 (zinc finger protein 212)
- ZNF35 (zinc finger protein 35)
- ZNF37BP (zinc finger protein 37B, pseudogene)
- ZNF778 (zinc finger protein 778)
